Gene list: GSE152699,GSE152723 3 V 1 VEMURAFENIB HUMAN
Species: Homo sapiens
Database: Enrichr library RummaGEO DrugPerturbations 2025
Study: GSE152699, GSE152723
Set type: genes differentially expressed after treatment with a drug or compound
Resource: https://rummageo.com/

Up-regulated or higher (772):
APOL3, FAT4, BICC1, PTPRZ1, SORBS1, C1orf185, RNASET2, SIPA1L2, RYR2, TECPR2, CX3CR1, ZNF26, LRP1B, ATXN7L1, TNFSF13, PCSK5, HPD, VPS45, SSBP2, AMPD2, BLCAP, PPM1L, MAGI2, ZC3H12B, COL1A2,
FKBP7, GLT8D2, BTN3A3, DISP1, ALAD, PKDCC, CHI3L1, PCDH10, ZNF790, HS3ST3B1, NRXN2, PRPH2, C1R, MPG, KIFAP3, EFHC2, KRTAP13-2, FSTL1, PRELP, ZNF561, DGLUCY, NPRL3, FKBP14, GPC5, ZNF235,
SECTM1, HS6ST2, DNAJB5, LSAMP, KCNK2, STAT6, TNS3, CIMIP2A, CPAMD8, DNASE1, SSTR3, ERAP2, SGCE, PRXL2C, DEGS2, APOL4, GPR158, TGFB3, SHISA3, LNX1, GAS1, AQP9, CP, DGCR2, C4B,
BBS10, KANK4, BRINP1, PZP, PCDHGA7, CCL15, SPPL3, MGP, TMEM260, TRIM54, TSPAN3, PCYOX1, H4C15, CFB, NCOA2, ADAM22, DLX2, SVEP1, SEMA3E, PDE3B, TBCK, EPSTI1, TNFAIP2, LDAF1, C1orf232,
TPRG1, CHIC1, HDAC9, MARCOL, KCNE4, B2M, RHOQ, SLC35F1, SLC7A8, ZSCAN20, RORA, ZNF160, SERINC5, ZNF503, SSR4, BMF, ASAH1, FAM13C, H3C13, SPMIP1, SORT1, ALDH3A1, NUTM2B, GUCY1A1, CRH,
RERG, KRT5, PCOLCE, SYBU, CRISPLD1, CES3, C16orf89, MYO1F, MCTP2, GDF5, CLU, GABRA2, KAT2B, RUFY4, FBLN5, P3H2, SPHKAP, FOXF1, FMO1, SESN3, TRMT9B, TP53INP1, NFKBIA, HGSNAT, IVNS1ABP,
LTF, AADACL4, MAP3K4, EPAS1, ENDOV, ZNF175, SEMA6A, GPR155, THRSP, GPM6B, KCTD8, RUNDC3A, ABLIM1, ROBO2, FMO4, SNAI2, LMBRD2, CTTNBP2, H2BC5, AMBN, PPFIBP2, OVCH1, ADAM21, ALDH1A2, CORIN,
ZNF571, CD7, SYT14, SLC1A3, CHRNA9, ALDH8A1, PGR, CCDC154, MUSK, COL5A1, NAALADL2, NEXN, CLIC2, CFAP47, VNN2, ABI3BP, MPP2, PCSK6, SLC9A9, WDPCP, KCNU1, RAB30, SPTA1, FAM171B, PID1,
CYBRD1, MCC, FMOD, TM2D3, SUSD4, SUMF1, PI3, CRYAB, ADPRHL1, MB, C1S, TENM3, RARB, FIGN, SPACA7, OLFML2A, GALNT3, ZDHHC1, IL11RA, ARHGAP24, SCGB1D1, SLIT3, LHX9, IFIT2, PABPC5,
INSRR, KCP, ITPR1, HEG1, STYXL2, LRRC27, MS4A8, MOB3B, FGF5, AREG, BTG2, LNPEP, C1QTNF6, DMD, CASD1, TMOD2, INSYN1, SCN2A, CYP4X1, PCDHGC3, TOGARAM1, ANKHD1-EIF4EBP3, WBP1L, COL26A1, VCAM1,
CCDC80, HEPH, WSCD1, DPM3, FRAS1, LMO3, BTC, ANKFY1, CFH, RASSF3, CYP21A2, PARP10, SYNC, CTSS, LAPTM4A, TMEM245, ARID5B, IP6K2, EFEMP1, CTXND2, RADX, TRO, HERC6, LRRC8C, IFITM3,
ENOX1, IDO1, GPR20, GBP4, H2BC12, FRMD6, RSPO3, GIMD1, MSRB3, SPRY3, H2BC4, ATOSA, PRDM11, PCOLCE2, PCDH18, NDST4, ERAP1, SOX4, SMPD1, LRRN1, MPP7, CFI, CLCC1, ZNF219, HLF,
ATP10D, ADAMTS15, FAM161B, GHR, CREG1, TEK, OSR1, LRIG1, RASSF9, RNF39, FGL2, PLEKHG4B, PARM1, ILDR2, MFSD8, TMEM100, MKX, TMED10, BCO1, CASZ1, FRZB, COL22A1, ELOVL7, GREM2, TRIM22,
SULT1C4, MAPK10, TMCC2, CYP1A1, KCNMB3, CDH18, CAPSL, KIDINS220, CXADR, PROS1, CCL2, OSMR, ATP2C1, ARHGEF17, VWDE, NTF4, OBSCN, TNFSF14, EXOC1, GTF2IRD2B, TGFB2, MATN2, C8orf34, ADGRL2, FMO5,
SCN1A, TCEANC, ABCC1, SLC38A4, MYBPH, SLC2A9, MORC1, GPC4, RHOBTB1, ZBTB7B, PARD3B, MECOM, RASGRP3, EXT1, ZNF320, PLCD4, ADH1C, KCTD12, MYADML2, SMAD1, NTNG2, AGXT, DDIT4L, MAGEA10, IFI30,
PGAP1, IL6ST, SDK1, SULF1, RAB11FIP4, ZNF528, ZNF556, ASPA, TECTB, PLXNB2, CNTNAP1, PCDHB11, P2RX7, LGR4, NTPCR, CBLN2, ZNF836, CNTN4, C6orf89, ACSL5, BRINP3, ITGAV, MGST2, STK32A, VAV3,
DIPK1A, CHN1, RIGI, EBF1, ZFHX4, LRRC4C, POU3F3, H2BC18, ARMH4, AVPR2, PAPPA2, PLEKHA6, DCLK2, FABP7, NFIL3, NCOA1, IRF6, UNC5B, ZNF596, ZNF425, CFAP299, TRIM9, TGFBR3, DUSP22, CDC37L1,
PTGIR, IL1R1, WASHC2A, EFCAB14, TENM4, ADD2, USP2, IRF1, LPAR1, JUN, SLC5A7, STAT4, IL6R, AXIN2, CASP1, ZNF461, LGR5, CTNNA2, ALCAM, DMKN, GRM1, MPZL1, PDE4DIP, ANTXR1, TTYH2,
BGN, SPOCK2, ABHD14A, ENKUR, MGAM, SEMA4A, NFAM1, PIGU, SYNJ2BP, CMBL, ZDHHC9, PLAGL1, SHC3, SMPDL3B, KCNK4, BDKRB2, TSPAN8, COQ8A, PIK3IP1, LRGUK, VCAN, FYCO1, PRKD2, KCNE3, PTN,
MERTK, CLEC11A, SAMD9L, FGFR1, GGT5, EXOC3, ROM1, HMGCLL1, ADCY9, ASPN, ANK3, APOL1, THAP2, SDK2, PIGM, CREB5, NDP, PAMR1, EPHA5, EVC, CPE, CD81, ERP27, RMDN2, RRAGB,
MUC16, DKK2, C3, ZNF233, QSOX1, GALNT18, KIAA0825, TRABD2B, FAM110B, SOD2, ANKRD24, IFIT1, NMNAT1, KRT4, CCN3, PAX9, CD99L2, ATP8A1, ZNF84, GAS2, RSPO2, SNTG1, NRG1, METRN, HLX,
CERT1, ANGPT1, DEPTOR, IRF2BP2, TFAP2A, FAM107A, FUT2, BBOX1, KIT, ENPP4, FBLN1, SLC43A2, WWC1, RTN4RL1, GLMN, LGALS12, PANX1, ZNF862, IL5RA, SEMA3D, GNPTG, TAPBPL, RASL11A, TMEM253, GABRA1,
TUBA1A, SETBP1, PLA2G4C, PEX2, ZNF703, GDAP1L1, ATOH8, SP7, PEAK1, HDAC7, ZEB2, GPATCH2L, H2BC21, CACNA1C, ZNF529, AHR, COL1A1, GRIK3, CYRIA, PCDHA4, HAS2, FTMT, TNS2, COL8A1, RIMBP2,
ALPK3, IL22RA2, CD200R1, TTLL6, RSAD2, PCDHB5, ATP6V1G3, EXTL2, C2CD2, ADAM12, RANBP3L, CCDC146, LTBP1, IZUMO3, CSF1, C4A, VCL, GPNMB, ANGPTL7, CHPF, ELF3, CDK15, ARHGAP28, POSTN, CYP2U1,
PCDHGA10, EPYC, H2AC4, GABRB1, IL7, SYT2, SEMA3C, SERTM2, FGD4, THSD7A, DNAH12, GJA3, ZG16B, PRRX1, TNN, PDZK1IP1, GASK1B, PRKCA, RNF144B, PEX12, SDSL, LRFN5, SPOCK1, ZNF322, TPRA1,
LRG1, MAN1A2, STAT1, SCPEP1, PRDM6, CHST15, PDE5A, TP63, INSC, IFNGR1, CAVIN2, TOX, ZFYVE26, H3C7, IL34, RTL5, TLR3, FOXD3, TYRP1, IL4I1, GPLD1, SLC5A2, HECW1, FAAH2, CEBPD,
H1-2, NELL2, NDST3, RBKS, CPZ, ST8SIA1, TTC6, WASHC2C, TLR5, ACYP2, FCGR1A, PLAAT4, MEGF8, NINJ1, PLSCR4, TMBIM4, CXCL14, BAHCC1, H2AC11, DSEL, TAGLN, SBSN, RTN1, KIF26B, TMTC2,
TMEM123, CTSO, PRIMA1, PCDH17, COL3A1, BACE1, HIPK3, GSTK1, CDH19, NPY4R2, SNCAIP, WLS, SYNPO2, ZNRF2, NEUROG2, DENND2B, PCSK2, ERMAP, FHDC1, TAPBP, AJM1, KRT75, F2RL2, COL28A1, CACNA1H,
ZBTB44, GPX3, SPTLC3, DCT, PLPPR2, UBA7, VN1R1, STXBP6, TNFRSF10C, SIAE, MYRIP, SERPINF1, AIMP1, GRIK5, DRC3, FGL1, AQP4, MANBA, PLPP3, SMTNL2, PLXDC2, CFAP53, ADAMTS5, ELMOD2, H2AC6,
OGN, TOB1, PCDH12, IFI44L, ADAMTS1, LUM, WDR81, C1GALT1C1L, RALYL, COLEC12, ADGRG6, SERPINI1, MCEE, INAFM2, BOC, RETREG2, ZBBX, COL6A1, PTPRG, LTK, MXD4, ITIH3, SLC30A6, PIK3R1, STAT3,
GM2A, HSPA12A, ARHGAP9, XAF1, ZNF250, HSPB3, GNAI1, TLL1, NR2F1, MMP24, OLFML1, PTGFRN, ACP5, CHI3L2, LDB2, NCALD, ZNF570, COL6A6, TRMT44, ZNF429, TMTC1, ZNF652

Down-regulated or lower (858):
MANSC1, RNF24, HIF1A, NEDD4L, HR, SERINC2, RNF17, TRIM51, TOP1, PIM3, DCBLD1, UBL4A, PLP2, PTPN3, LRATD2, SRGAP2B, SLC18A1, IQCJ-SCHIP1, FBXO43, ITPR3, SH3TC2, VCX3A, NCOA3, SHMT1, ADPRH,
DCSTAMP, MED14, SLX1A, MRPS6, CSGALNACT1, CDC25B, ITPRIP, SLITRK4, REEP4, EXOSC8, TRDMT1, CTLA4, RCAN3, HLA-DRB4, ZBTB38, NPBWR1, TGFA, DIP2A, EIF1, INTS6, IBTK, ACTN4, KIAA1217, NDFIP2, SEC14L2,
ZNF697, HOXC12, LPAR3, NR4A1, B3GNT5, SRC, SH3RF3, TLE4, BICD1, ERO1B, RGS19, IER2, CDK5RAP2, FGF13, CDKN1C, CTAG2, PTPN22, SPTB, TM4SF1, IDH3B, MRGBP, CARHSP1, CT45A7, TIMP3, SIGIRR,
PFKP, LDLR, PFDN2, AIF1L, GFPT2, ZNF501, NT5E, EME1, GNAS, SCARB1, TOP6BL, SHROOM2, MYO19, SLTM, PVR, SRGAP2C, GPRC5A, ADGRG1, ACSL4, UBALD2, SMOX, EZR, TMEM164, SLC3A2, CNIH2,
CLCN5, DUSP4, VSIG10, SIRPD, SLITRK6, PPP1R16B, FOXL1, TROAP, PCDHB16, HLA-DRB1, S100A11, RAMP1, SLC17A9, SPATA31A1, CCND1, MCL1, STARD4, DSC3, HPS5, GPR55, TUBGCP3, UCN2, USP53, PDHX, GREB1L,
ACOT7, SPRR2D, ALG5, MAFF, UGT8, GAGE12E, ST3GAL4, BTG3, GRPEL2, TSPAN2, PRMT3, SLC24A3, FGFBP1, AREG, PLAUR, FHL2, TNNC1, GALNT15, PAQR4, MTMR6, SKIL, GNE, SH3KBP1, LATS2, IRS2,
S100A6, TIMP1, ARFRP1, XPOT, CORO2B, PTTG1, BCL7A, ENTPD6, CHSY1, MYOZ2, KIF21B, PHF21B, SACK1B, GDA, CD74, MCTP1, FAM234B, CEP120, APOD, ANO4, TAGLN3, LPL, DONSON, SNRPB2, SLC2A3,
PRPF38B, ARPP21, DRAP1, COL4A1, GAGE12J, L1CAM, DAAM2, ACSL3, IL11, FURIN, SCARA5, AMIGO2, PSMC3IP, FASTKD4, HAUS5, PHF10, NPAS2, ALAS1, SPINK4, GALNT2, GAGE12H, CD55, ESF1, SACK1G, MPP3,
ARF6, IL19, NUP58, RDH11, HMG20B, SECISBP2, SNX10, ZNF718, MOB1B, SEPTIN9, SOCS6, FKBP1A, CLMN, TGIF1, MAP3K14, PDGFA, FASN, VPS37B, ROBO4, ZNF92, KHDRBS2, RNF182, TGM2, HRNR, AXL,
NIPAL1, GAB2, SPRY4, SLC35G2, HSP90B1, BAIAP2L1, PPARG, TBXAS1, GATAD2B, DUSP14, MRGPRX4, PNPLA2, PET117, LRRFIP2, FAM3C, PHLDA1, VASP, REG1A, ACTN1, MYO5A, ITGA1, PDE2A, ABTB2, NPRL3, CAPN5,
FAM20C, B4GALT6, DDRGK1, AIM2, MICAL3, SLC7A11, AMOTL1, PLIN2, PXYLP1, CEP152, COASY, MSANTD3, RNF19B, TINAGL1, DNPEP, PRNP, IGFBP3, DUSP10, TNFRSF19, TAC4, CCSAP, GDF6, PCDH1, SCFD2, USF2,
NPPC, STT3B, RBM24, B4GALNT1, ITGA6, CACNG7, THEMIS2, PHLDB3, LARP1B, FMNL3, LCORL, PPP1R14C, SPRYD7, CD93, RHOF, CAPN11, CNIH4, ACAD9, ARHGAP12, SPRY2, PI4K2B, LRIG3, ST3GAL1, DMRT2, DHX35,
SLC7A1, GSK3B, STX1A, NACAD, POPDC3, FAM50B, SCG2, MRPL38, CENPH, RALY, RAPH1, C11orf96, TRPV4, PRKAR1A, HID1, SH3BGRL3, SLC7A5, TAB3, FLT1, TRIB1, GPD2, BIN3, C11orf68, EGR3, DNA2,
OSBPL10, REXO2, ARHGEF1, GNPTAB, GJB1, IQGAP3, TYRO3, TMEM271, SYTL5, MCM8, PRDM13, NDE1, SOX18, GAGE1, PGAP1, GPRIN3, KLF12, IL13RA2, MEST, LRAT, A4GALT, SRRM3, TWF2, SPSB1, BMP8B,
CADM3, SALL1, TECR, ATXN2L, KYNU, SH3PXD2A, TNFRSF21, GRAMD1B, ALKBH3, SYSRN, LIF, DCBLD2, DIS3, MPP4, CALB2, APIP, MIA, FZD8, UNK, FUT8, PCID2, SUSD3, CHPT1, CHMP2B, EXTL1,
TRIM49B, PXDC1, ZCCHC8, MYEOV, DOCK4, ASXL1, REM1, SNX30, EMP1, ADGRV1, HHEX, PIK3CB, IER3, MPPED2, SPATS2L, NCAPG, CDC42EP3, ACKR1, CARMIL2, RBPJ, PXDN, PDIA4, POU3F2, RABGGTB, PLA2G7,
DOCK5, LRRC8D, SLC4A7, GUSB, NEIL3, HS3ST1, KIF21A, SH2B3, ATAD5, WNK4, MAMLD1, LHFPL2, SSH1, ATP1A4, PDPK1, HMGA1, MBL2, S100A13, GAGE2E, PDE10A, NPC1, POLR3G, PLPP2, PRKAA1, MYADM,
TAFA5, CNTRL, PLS1, NHSL1, MAP10, KIF5C, WWTR1, SERTAD4, SLC26A4, GPAT3, SREBF1, PMEPA1, HLA-DPA1, ECM1, MICU2, TMUB1, PFKFB4, MGLL, DCPS, MYO1E, UBA6, CTSZ, ATOSB, ID1, IRF2BPL,
GPSM2, RUMY1, NEDD4, SH2D1A, KCNH8, SHROOM4, GPR3, IL1RAPL1, PIGU, PLEKHB1, GPRC5D, DYNLRB1, TMEM181, E2F2, PLOD3, PTP4A1, MADD, CKB, BCAR3, PAGE2, MTHFD1L, RTEL1, FOXD2, FANCD2, CNTNAP3B,
CDT1, PFKFB3, DHRS2, COX17, HDGFL3, SNX27, SNTB2, FOXC2, DHDDS, GALNT6, CRY1, EMP2, COL4A2, TTL, GPCPD1, ISG20, HM13, ARC, ANO1, ITGB5, MAVS, PDE9A, UBA3, GPR17, POLR3F,
DYNLT3, KIF20B, CELF1, CEMIP, TFPI2, BACE2, PARP4, FTSJ1, HOXB2, KRT9, LYZ, ITGB3, PLAT, LYL1, EHBP1, ZDHHC20, TFB1M, NIBAN2, EHD3, PDLIM4, KIAA0040, WNT5B, FGFRL1, PACSIN2, NRM,
ALDH1A3, VIM, ZNF729, CMTM7, CDC42BPA, STK35, CENPU, SLCO4A1, MFSD2B, CTHRC1, EZH2, HLA-DQB2, GALNT14, TMX4, TAF6, MMP16, OR5J2, ESM1, MTAP, UCKL1, NHERF2, TESC, PRIM1, NF2, ZSWIM6,
ULK2, ZNF90, ELOVL4, BTG1, RANGRF, LONRF3, EHBP1L1, PITPNM2, OCA2, CKAP2L, HOXB4, PERP, STK10, PRELID3B, RFC3, PPWD1, ATOX1, CASP8AP2, MZT1, VCX3B, PLK3, AOX1, HES2, ANXA1, RPS6KA3,
GOLGA4, CSNK2A2, CPNE1, PYGB, GINS4, SLC1A1, NUS1, KCNMA1, DNAJC6, RTN4, MNAT1, DEPDC7, OPRD1, TMEM200B, SHKBP1, KIF3C, CYP27B1, C5orf58, CEP85L, MOCOS, ARNT2, LEF1, CCDC59, RPUSD3, UBASH3B,
ZXDC, TSPAN13, SOX10, ZNF365, PHF19, SMAGP, EYA4, SNTB1, TPX2, WDFY2, SMIM29, SPRED3, TFF2, FCMR, CD96, DPH6, FRMD3, MOK, FST, CEMIP2, DIAPH2, SEMA3B, ENO2, HSD17B3, INPP5F,
PNPLA3, FOSL1, C1QL3, SWAP70, PMAIP1, FAM86B2, B3GNT7, POC1A, PANK2, LRP8, TBC1D31, SNX5, NECTIN4, GTF2F2, SUSD2, AKR1E2, MYPN, CDK5RAP1, MAP2K3, MAD2L2, CYP27C1, IGF2BP2, ZNF217, OSBP2, KIFC3,
ZNF239, TFF3, SERPINE2, TMEM106C, COL19A1, ETV4, DOK7, GRK5, SHROOM1, DHTKD1, PGCKA1, LY6K, ITPRIPL1, RUBCNL, INHBA, SLC1A4, CDS2, RELL1, ARPC1B, EIF4EBP1, MYH15, RPGR, HOMER3, NOCT, TSPAN14,
PLAC1, CACHD1, KIF1A, SMG9, HYI, CDCA4, WIPF1, CLVS2, DSTN, KCNN4, CDYL2, AGPS, PPM1E, ENAH, SEMA7A, MELTF, HOXB8, KALRN, ZNF385A, SNX25, KIF2C, AFAP1L1, DNM3, SLC25A25, SMC5,
PTPN12, STPG1, MOSMO, ABCG1, SEPTIN3, IL33R, ELOVL6, DNAH9, SDE2, STK17A, FCER2, RHPN2, VCX, SSX4, EIF2S2, ERBB3, PROSER1, ARHGEF4, TMCC3, SLC16A3, SLC5A3, WWP2, PLCG1, CREM, PDLIM7,
ARHGAP5, DUSP5, FGFBP2, KDSR, IRX5, MUC5AC, CARD19, TIAM1, SLC14A1, OSBPL6, TMC7, ABHD17C, SNRPA1, B3GAT1, TNFRSF12A, HERC3, HAPLN1, WDR76, ATP8A2, TCF7, LOXL2, MSANTD5, SLC4A4, CHST6, C21orf58,
ZNF518B, FREM1, SERPINB7, RCAN1, HOXC4, SERPINB8, INAVA, AVPI1, HSPA5, FBXO27, RTL1, ITCH, HPDL, PITPNC1, EDEM1, LRCH1, PROSER2, ZNF727, CREB3L3, SUSD5, RASA3, ELMO1, HLA-DRA, CAB39, VAT1L,
OGDH, MTX3, UPP1, CDK2AP1, MAPK6, CELSR1, SFXN1, HIVEP3, UBN1, NQO1, SLCO1B3, SAAL1, MAGED4B, SUPT20H, CDPF1, ERFE, TRIB2, SGK3, OOSP4B, DLGAP4, EWSR1, IDH1, ANPEP, E2F1, TENT5B,
MAMDC2, FGFR4, MAFG, FGFR3, C3orf70, LPCAT2, PKMYT1, TMEM158, SLC20A1, CLDN34, SULF2, KNTC1, PRKCD, SFMBT2, CSPG4, MANF, PTPRF, CENPK, SLC45A3, ZNF860, HPCAL1, MRPL36, FZD1, CLDN4, PELI2,
MLPH, SFRP1, FXYD5, FMNL2, ITIH5, RASA2, STK4, MUSK, CNKSR2, PHC2, SPATA13, ARHGEF28, CRLF3, SIRPB1, RTTN, SOX11, FRMD8, SEC24A, MYRF, TFAP2C, ITGB8, ANKRD30B, AP1S2, STK24, COPG1,
CLASP1, DAZAP1, TIMM50, ARMCX4, MGAT5B, TLR4, RNF125, LHX1
